Organism: Mus musculus (genes given as human orthologs)
Source: ChEA3 benchmark signatures
Content: genes that go up after a single transcription factor is knocked out, knocked down or overexpressed (GEO study)

Genes (248):
MAG, EIF3B, XIST, THBS1, NRP1, TPI1, TUBA1A, HSPH1, PNRC2, RPL27A, B3GALT2, TPT1, THY1, HADH, NHP2, KRT36, SMNDC1, NSA2, LSP1, H2AC16, CDK4, LDHA, TCF7, RAN, ECH1,
MXD4, G3BP1, PCNA, PLIN2, RPL18, TMOD3, DNPEP, COL6A2, CFD, TXNDC5, ADIPOQ, ARPC4, ARL5A, RBBP4, KDELR1, RPL36, RNF10, TTC3, SSRP1, LBP, PAIP2, SLC12A2, TUBA1B, RPL21, IGFBP6,
FKBP4, GGNBP1, GAS6, S100A11, NFE2L1, GAR1, SPTSSA, GNB1, MMP14, GM2A, SRSF2, PLA2G12A, FBL, PLAT, ADH1A, TWIST2, CTDSP2, RANBP9, RPS7, MANF, NIPSNAP2, CXCL14, ATOX1, DDX39B, GJA1,
MAGED1, DYNLL1, CYP2E1, ZBTB20, BAX, ADIPOR2, TMSB10, TBXA2R, PPP1R18, ID3, ERGIC1, TMED10, SRRT, GAA, PNRC1, BCAT1, SLC25A17, CTNND2, ACAA2, MRPL24, DLX6, FAM171A1, DIO2, SYNGR2, TOP1,
HP, ABCC3, IER2, GNAI2, ELOB, CDCA7, MYO1C, C3, COL18A1, BASP1, PRNP, PTP4A1, EEF2, KLHL21, CDH16, RACK1, COX7B, TNPO3, MSX2, GJB2, RPL22L1, BUD31, SDHD, CLN6, MCM5,
IFITM3, EMP1, TUBA1C, JCHAIN, RPL34, MATN2, RSRP1, EPN1, HTRA1, RTL6, ANP32B, RPS5, YWHAQ, PFN1, TRIM28, ALAD, B4GALT3, JOSD2, CCND1, UBE2S, CFL1, MAT2B, RPL28, ELOVL1, PTPN13,
MGP, CSAD, RPS11, H2AC6, YAP1, MTFR1L, SEPTIN7, POLD3, SERPING1, SRGN, HSP90B1, F11R, IGKC, LY6E, NREP, ERH, AHNAK, SMAD4, ZFP36L1, SLC25A19, RETN, PLAC8, HSPA8, WDR1, PAK4,
ATP5F1E, ITM2C, SKI, RPS17, FZD1, NBL1, PROM1, RPS10, SP1, IFI27, VAMP5, PYGO2, LTBR, SERPINE2, EFNB2, RRBP1, STMN1, ARL6IP1, ARL4C, UBTF, HSPA5, NOP10, MYPOP, RPL8, TAGLN2,
WNK1, MYL12B, RPL23A, DXO, SNRPB, PTGES3, UBB, SF3A2, EXOSC4, RPL5, KLF4, IGHM, MED27, U2AF2, NDUFS6, SNX3, BTF3L4, RHOB, IGFBP4, ANPEP, NFS1, RPS6, MBD3, PPP2R2B, NHERF1,
RARRES2, TIMP3, H2AZ1, PLTP, ALDH1A1, UBC, PABPC1, TKT, RPL13, SNU13, ID1, PPP2R5A, PWP1, FBLN1, EEF1D, GPR50, BCAP31, APP, ADCK1, LAPTM4A, RPS19, GAS5, PSD

Experiment: PGR KO MOUSE GSE39920 CREEDSID GENE 3078 UP
